Zolantidine
Homo sapiens, Enrichr library LINCS L1000 Chem Pert Consensus Sigs

Set type: genes differentially expressed after treatment with a drug or compound
Resource: https://maayanlab.cloud/sigcom-lincs/#/Download

Up-regulated or higher (247):
AADAC, ACAT2, ACSL1, AEBP1, AHCYL1, ANXA6, APOA1, APOLD1, AQP9, ARID4B, ARL4A, ATAD2, ATP5PD, ATP6V1C1, ATP6V1D, ATRX, AVL9, BCAS1, BEX1, BSG, BTG1, C4BPA, C4BPB, C7, CA12,
CANX, CBX1, CCNE2, CCNF, CCNG2, CCNL2, CDC42EP4, CDK5RAP3, CDKN1B, CFD, CKS2, CLIC3, CLU, COL6A3, COLEC11, COX6C, CPD, CRK, CXCL13, CYBA, CYCS, CYP3A5, CYP51A1, DAD1, DAPK1,
DBI, DCN, DDX3X, DESI2, DHCR24, DHRS2, DIO1, DMXL2, DPYSL2, DPYSL3, DUSP1, EFEMP1, EFHD1, EIF5, EMP2, EPHX1, ERBIN, EXOC5, F13A1, F5, FADS1, FAM107A, FAT4, FBXL12, FDFT1,
FDPS, FGA, FGB, FGFR2, FGFR3, FGG, FGL1, FLG, FLNB, FN1, FNBP1, FXYD2, GALNT10, GHR, GJA1, GSE1, GSTM3, GTF2I, HEPH, HLF, HMGB2, HMGCR, HMGCS1, HNRNPA2B1, HP,
HSD11B1, HSD17B2, HSD17B7, HTATIP2, HTRA1, IDI1, IER5, IGFBP1, IGFBP4, IL6ST, INSIG1, INSIG2, IQCE, JADE1, JADE3, KCTD12, KDM6A, KLK11, KPNA2, KRT19, KRT23, LAMP1, LAPTM4B, LBP, LEPR,
LGALS1, LGALS4, LYST, MAGEA1, MARCKSL1, MSMO1, MSN, MXRA7, MYBL1, NACC2, NADK, NBPF10, NEU1, NFATC3, NHERF1, NR2F6, NUPR1, NUSAP1, PAGE4, PAN2, PBX1, PCTP, PDE10A, PDZK1, PDZK1IP1,
PEG10, PEG3, PIP, PLA1A, PLAAT3, PLXNB2, PMEL, PNMA1, PNRC1, POMZP3, POR, PPM1H, PPP1R3C, PRKAR1A, PTX3, RAB5B, RAD21, RARRES2, RASSF2, RBM34, RBM47, RDH11, RHOB, RHOBTB3, RNASE6,
RNF128, RRM2, RSRP1, SAR1A, SCD, SCGB2A2, SERINC1, SGCE, SH3BGRL, SKAP2, SLC16A6, SLC24A3, SLC2A6, SLC35E2B, SLC38A1, SMAD6, SMARCD3, SMC1A, SORL1, SPINK1, SQLE, SQSTM1, SRGN, SRPK2, STAR,
STC2, STXBP2, SUN1, SUPV3L1, SYNGR3, TDO2, TECR, TES, TF, TFPI, TIMP1, TLR4, TM4SF4, TMEM106B, TMT1A, TOB1, TOX3, TPSAB1, TPSB2, TPST2, TRAPPC2, TRIM2, TSPAN5, TSPAN8, TSPYL5,
TTC39A, TUG1, TXNIP, TYMP, TYRP1, UBE3B, UBR5, UGT2B4, UQCRH, VEZF1, VNN1, VPS28, VTN, VWF, WFDC1, WIPI1, YTHDF1, ZBTB10, ZBTB18, ZEB2, ZKSCAN1, ZNF217

Down-regulated or lower (248):
MPZL2, FBN2, CXCL1, NPIPB3, FOXG1, MRPL39, PNO1, SELENOW, ADAM19, REXO2, STK38L, MYOT, SPRY4, FRZB, EFNB2, MME, GGA1, ODC1, KCTD14, F3, PRPF4, TOP1, SAT1, IFITM3, NEDD9,
WDR77, ID1, RRP12, RTN1, RPP38, NELL2, SPHK1, HS3ST3A1, CADM1, CD34, ARMCX1, ADM, HBD, CYB5R2, IGFBP6, STK39, SLC47A1, TENT5A, CSDE1, NVL, NDUFAB1, PXDN, CXCL11, ART3, CRLF1,
DYNLT3, PHLDA2, KRT6A, GNAS, RETREG1, CCDC86, COL4A5, HIVEP1, BMP7, MED24, HACD1, AKR1C2, HNRNPL, HBEGF, HBB, SOX17, LSR, CDS1, CEMIP, AHCY, PSMA7, LYRM4, NRCAM, SLC7A1, ARPC5L,
LTB, TXN, EDN3, EMP1, STX1A, TCIM, CDH6, CLTB, HLA-DQA1, AIM2, PIM1, JAG1, KHDRBS3, IFT57, ECI2, ST14, RRP15, PLSCR3, RGS3, NOL6, TNFRSF1A, LPXN, USP6NL, TRMT2B, FGF9,
PLA2G2A, ABITRAM, MTA1, UTP20, SRPRA, OSBPL10, RCN2, CENPE, DKC1, IFRD2, DLC1, PZP, LARS2, ELAVL4, MAP2K5, HOMER2, EXOSC4, KDM5D, INHBA, PABPC4, PPP1R14B, CNPY3, SLIT2, AK1, S100A8,
NETO2, TNFSF10, PYCR1, TGFBI, NDRG2, MPO, NME4, PRMT1, PTS, LAMC2, KRT6B, HINT1, RNH1, FABP5, ABCG1, ISG20, HS3ST2, DNTTIP2, MBOAT7, ALDH1A3, KRT13, SIK1, PXMP2, UCHL1, CLNS1A,
LAPTM5, TNNC1, SPRR3, DNAJC7, TEX10, AVEN, NOP2, ITGAE, ELK3, ASPN, SV2A, VSNL1, CFI, AKR1B1, MIPEP, PLTP, PUM3, CYTL1, HEBP2, ETS2, ZDHHC6, RPP40, CXCL10, FOSL1, DLD,
STOM, CD200, OTUB1, PUS7, CD55, SCD5, CDK6, AQP3, EIF5A, IKBKE, A2M, CLIC5, IDO1, MLXIP, MOXD1, ABCA1, MSX1, SLC25A14, TAGLN3, ARHGAP17, KLC2, MRPL57, DENND1A, TOR1A, DDX21,
GRIA2, MOCOS, SLC2A5, TNC, TAP2, BCL11A, ACP2, MEOX2, MPZ, QDPR, LGR5, RUBCNL, MXRA5, GYPC, MC4R, WFDC2, TIMM8B, ACP6, AXL, KCNS3, THBD, CKAP4, RPS4Y1, GPX1, GTPBP8,
HPCAL1, ICAM1, ME2, ARHGAP32, COG7, PACSIN3, CCNB1IP1, C3, PAK1, MSRA, SPOCK1, PPARD, CXCL8, LPAR1, POPDC3, PWP1, CD33, TGFA, BYSL, GSTP1, CD74, C1QTNF3, FXYD1
